# cicloheximide-6220

Organism: Homo sapiens
Source: Harmonizome dataset CMAP Signatures of Differentially Expressed Genes for Small Molecules
Set type: small molecule perturbation
Association: gene-small molecule associations by differential expression of gene following small molecule perturbation
Measurement: gene expression by microarray

Increased expression (100):
ADM ALDH3B1 AMOTL2 ARID4A BAZ2A BCOR BIRC3 BTN2A1 CCN1 CCNO CDK20 CDKN2AIP CRYGC CSF1 CYP1A1 CYP1B1 DLX2 DNAJC6 DSC2 DUSP1 EFNA1 EGR1 ENC1 EPHA2 FLRT3
GADD45A GADD45B GAS7 GLYR1 H1-0 H1-2 H1-3 H2AC11 H2AC14 H2AC25 H2AC6 H2BC11 H2BC12 H2BC12L H2BC21 H2BC5 H2BC6 H2BC9 H3C10 H3C2 H4C3 H4C8 HEG1 HOXC13 ICAM1
ID1 ID2 ID3 ID4 IER2 INTS6 IRF1 JUN KLF10 LYST MAFF MT1F MT1HL1 MT1X NFKBIA NFKBIE NR3C1 OR2B6 OVOL1 OVOL2 PHLDA1 PLA2G4C PLAA PPFIA3 PRKAB1
PRKRIP1 PSPC1 RASSF1 RIOK3 RNF19B SERTAD2 SERTAD3 SLC16A6 TAP1 TFAP2C TFPI2 TIPARP TNFAIP2 TNFAIP3 TRAPPC14 TUFT1 TXNIP USP15 USP2 VCPKMT VIPR1 WDR47 YRDC ZMYM5 ZXDC

Decreased expression (99):
ABCA3 ADGRA3 AGAP1 AGBL5 AGPAT5 AP1AR AP2M1 ARB2A ARL5A ATP13A2 AXIN1 B4GALNT1 BAG3 BAP1 BRINP3 C1orf174 CANT1 CCNG1 CCNI CDK5RAP2 CSK CTNNBL1 DKK1 DNAJA1 DNAJB14
DROSHA DSN1 E2F6 EDEM1 EEIG1 EGR3 EHD3 ERCC6L FAM20B FBXW12 FEN1 FOXM1 FPGS GALNT11 GALNT14 GHR GPR137B GTF2H2B GTF3C5 HSPA1A HSPA2 HSPA8 IDH1 INSIG1 KBTBD4
KCTD20 KIAA0894 LIN37 LRRC49 MAPKAP1 MCM3AP-AS1 MCRS1 MELK MGAT4B MOCS2 MTIF2 NETO2 NINL OSGEPL1 PDZK1 PHTF1 PLEKHO1 PPIP5K2 RGS19 RIC8B SACS SERINC5 SLC37A4 SLC38A2 SMUG1
SMURF2 STARD7 STK16 TATDN2 TBC1D16 TESK1 TFRC TMEM187 TMEM243 TNFRSF1A TPST2 TRAK2 TXLNG UBL3 UNC13B UNKL WDR13 WDR18 XBP1 ZDHHC4 ZMAT3 ZNF248 ZNF692 ZNF8
